Set: BRD-K22546959_N-(4-(4-chloro-6-(3-methyl-1H-pyrazol-5-ylamino)pyrimidin-2-ylthio)phenyl)cyclopropanecarboxamide CT-07_A549_24.0_h_10.0_um
Species: Homo sapiens
Database: Harmonizome dataset LINCS L1000 CMAP Signatures of Differentially Expressed Genes for Small Molecules
Set type: small molecule perturbation
Association: gene-small molecule associations by differential expression of gene following small molecule perturbation
Measurement: gene expression by L1000 assay

Increased expression (64):
- PGLS (6-phosphogluconolactonase)
- SCD (stearoyl-CoA desaturase)
- APBB2 (amyloid beta precursor protein binding family B member 2)
- MSRB2 (methionine sulfoxide reductase B2)
- SOX9 (SRY-box transcription factor 9)
- NINJ1 (ninjurin 1)
- SESN1 (sestrin 1)
- NEBL (nebulette)
- BAX (BCL2 associated X, apoptosis regulator)
- CRISPLD2 (cysteine rich secretory protein LCCL domain containing 2)
- RPS27L (ribosomal protein S27 like)
- DHRS3 (dehydrogenase/reductase 3)
- IGFBP6 (insulin like growth factor binding protein 6)
- GPRC5A (G protein-coupled receptor class C group 5 member A)
- GPM6A (glycoprotein M6A)
- ALDH1A3 (aldehyde dehydrogenase 1 family member A3)
- DDB2 (damage specific DNA binding protein 2)
- INPP1 (inositol polyphosphate-1-phosphatase)
- ADIRF (adipogenesis regulatory factor)
- ACTA2 (actin alpha 2, smooth muscle)
- RGS4 (regulator of G protein signaling 4)
- EPHA2 (EPH receptor A2)
- GPX1 (glutathione peroxidase 1)
- GBP2 (guanylate binding protein 2)
- LIF (LIF interleukin 6 family cytokine)
- SERPINE1 (serpin family E member 1)
- CCND2 (cyclin D2)
- IL32 (interleukin 32)
- KCNMA1 (potassium calcium-activated channel subfamily M alpha 1)
- GPX3 (glutathione peroxidase 3)
- DSE (dermatan sulfate epimerase)
- FHL1 (four and a half LIM domains 1)
- ANXA6 (annexin A6)
- FCGR1BP (Fc gamma receptor Ib, pseudogene)
- RFX5 (regulatory factor X5)
- SFN (stratifin)
- SCG5 (secretogranin V)
- ZNF91 (zinc finger protein 91)
- TRIM22 (tripartite motif containing 22)
- CD14 (CD14 molecule)
- JUN (Jun proto-oncogene, AP-1 transcription factor subunit)
- CDC42 (cell division cycle 42)
- CDKN1A (cyclin dependent kinase inhibitor 1A)
- FDXR (ferredoxin reductase)
- ZMAT3 (zinc finger matrin-type 3)
- PSMB8 (proteasome 20S subunit beta 8)
- CCNG1 (cyclin G1)
- FOSL1 (FOS like 1, AP-1 transcription factor subunit)
- PTN (pleiotrophin)
- TP53I3 (tumor protein p53 inducible protein 3)
- CES2 (carboxylesterase 2)
- STAT3 (signal transducer and activator of transcription 3)
- SLC5A6 (solute carrier family 5 member 6)
- LGALS1 (galectin 1)
- FAS (Fas cell surface death receptor)
- TNFRSF10B (TNF receptor superfamily member 10b)
- DRAM1 (DNA damage regulated autophagy modulator 1)
- CHRDL1 (chordin like 1)
- SVIL (supervillin)
- CYP1B1 (cytochrome P450 family 1 subfamily B member 1)
- 1060P11.3
- FBN2 (fibrillin 2)
- CLU (clusterin)
- FOXD1 (forkhead box D1)

Decreased expression (31):
- ABCC4 (ATP binding cassette subfamily C member 4 (PEL blood group))
- ADM (adrenomedullin)
- AEBP1 (AE binding protein 1)
- ANKRD10 (ankyrin repeat domain 10)
- AQP1 (aquaporin 1 (Colton blood group))
- ARHGDIB (Rho GDP dissociation inhibitor beta)
- CD40 (CD40 molecule)
- CDC25A (cell division cycle 25A)
- CDCA4 (cell division cycle associated 4)
- DCK (deoxycytidine kinase)
- DDX11 (DEAD/H-box helicase 11)
- DIPK1A (divergent protein kinase domain 1A)
- DNM1L (dynamin 1L)
- FASTKD5 (FASTK mitochondrial RNA regulator 5)
- FGFR3 (fibroblast growth factor receptor 3)
- HES1 (hes family bHLH transcription factor 1)
- HLA-DQA1 (major histocompatibility complex, class II, DQ alpha 1)
- IL1R1 (interleukin 1 receptor type 1)
- LUM (lumican)
- MED21 (mediator complex subunit 21)
- PTPRK (protein tyrosine phosphatase receptor type K)
- RAD51AP1 (RAD51 associated protein 1)
- REEP1 (receptor accessory protein 1)
- RFC3 (replication factor C subunit 3)
- SCGB2A1 (secretoglobin family 2A member 1)
- SELENOP (selenoprotein P)
- SINHCAF (SIN3-HDAC complex associated factor)
- SPINK1 (serine peptidase inhibitor Kazal type 1)
- SPON1 (spondin 1)
- ST3GAL6 (ST3 beta-galactoside alpha-2,3-sialyltransferase 6)
- TSPAN12 (tetraspanin 12)
